Organism: Homo sapiens
Source: Harmonizome dataset LINCS L1000 CMAP CRISPR Knockout Consensus Signatures
Set type: gene perturbation
Association: gene-gene associations by differential expression of gene A following perturbation of gene B
Measurement: gene expression by L1000 assay

Increased expression (249):
CHAC1, IFI27, FXYD3, XIC, CXCL5, CXCL8, S100A10, GALNT3, GABRP, KRT19, ISG20, BIRC3, H2BC12, CXCL1, ISG15, S100P, MMP7, TPD52L1, H2AC6, PRAME, ADO, GALC, ANXA1, CDKN1A, CXCL13,
JCHAIN, MYBPC1, PI3, LGALS13, IFI6, IFIT3, UPP1, MICB, STC2, BTG1, ATP6V1D, DNAJA3, BIK, ANXA3, CSRP3, TNFRSF12A, RELB, DRC9, JUNB, SAT1, HERC6, H1-2, CXCL3, KYNU, CXCL10,
TPD52, CXCL11, TMPRSS2, WASHC4, TGFBI, NUP58, ASNS, MAP1LC3B, CD59, H2BC5, KLK6, IL32, GPRC5A, KRT81, CHPT1, SMURF2, KLK10, MMP11, TIPARP, IFIT1, WSB2, CEBPB, BCL2A1, GCNT3, SAMD9,
FKBP11, SOX9, LUM, KRT7, TM4SF1, PLAU, HTATIP2, LAMC2, HMOX1, TNFSF10, MAP4K4, RSAD2, RRAGD, IKBKE, EREG, TCN1, BASP1, GJA1, OASL, SRC, ITK, SLC30A1, TNFAIP2, OAT, DUSP14,
CLDN7, EVI2A, KRT23, HSPH1, CHN1, TFF1, ELF1, KRT8, ETNK1, LHFPL2, APOBEC3B, RTP4, ETHE1, HERC5, PLPP2, IFIT5, IFIH1, GATA6, TAF1D, SH3YL1, RND1, TMEM59, MSMB, PHLDA1, MYBL1,
SERPINE2, CSGALNACT1, PTP4A1, IL1B, PSMB8, RNF6, TSPAN8, KRT15, BAMBI, NRBF2, FNDC3B, PARP12, STEAP1, MX1, VAMP8, GPR137B, IFI35, USP18, SGK1, KLHL24, RALB, GPR65, GALE, ARPP19, ALDH7A1,
IFI44, TWF1, HSPA1A, MARCKSL1, IL6, SPINK1, GLRX, SDCBP, ARNT2, IFI44L, PMAIP1, ATF3, PDZK1IP1, TNFSF4, CHMP5, ATP6V0E1, RAB9A, ZNF267, HEPH, IL1R2, SH3GLB1, CCNA1, GUCY2C, LEF1, GZMA,
PMEPA1, PIK3CA, MLPH, DNAJB9, TNFSF9, GALNT1, DUSP5, CCR7, GLRX2, FABP5, NFIL3, CD55, LGALS4, MMP12, OLFM4, CYB5R4, ATP6V1G1, CTH, SLC3A2, CA2, TARP, SERPINA3, REEP5, COCH, RIGI,
RFK, PPM1H, STAT4, ACTN1, RHOBTB3, LBH, SNAI2, IRS2, KDM3A, TARS1, TDRD7, LY96, SLC6A14, GOLM1, MYO1C, NCOA4, SLC31A2, ATF4, CKS2, AMIGO2, KLK11, TSC22D1, GTF2B, TM4SF4, CLIC4,
PSEN1, POLDIP2, DEFA5, MAPK6, IRF1, CD38, OAS2, CHI3L2, TMEM158, HK2, GABARAPL1, GBP1, SNAP23, STAT1, ARPP21, REG1A, WTAP, HSPA4, PPP1R15A, CCL8, CXCL6, ZBTB10, POLG2, TNFRSF10B

Decreased expression (250):
SSBP2, RPS4Y1, SPRED2, CXCL14, PTK2, IMPA2, RGS5, KDM5D, GNAI1, TIMP3, SELENOP, EIF1AY, CLU, TMT1A, SYBU, IGFBP5, DHFR, LMO3, AKR1C2, TMSB15A, CP, FHL1, SLIT2, FKBP5, SETBP1,
CES1, HOXB2, HMGCS1, NOVA1, MAOA, SPARC, PLN, CBS, CPE, TUBB2B, MGP, OLFM1, ADGRF5, SPRY1, BEX1, FASN, LIMCH1, C7, NR2F1, ADAMTSL3, SFTPA2, PER3, FXYD6, HSPB1, GPC3,
NID1, PCYOX1, RBPMS, EFEMP2, ID1, BHMT2, COXFA4L2, FLRT3, EXPH5, RAPSN, WDR7, HMGB1, SNRPA, ADGRL2, KCTD12, SFTPC, HIP1, HNRNPA3, RCAN2, CPVL, LRRFIP1, RTN1, NRN1, MYH11, AKR1C1,
NPTX2, HEY1, PRKAR2B, AUTS2, PER1, PSRC1, COBLL1, POLR2D, AQP3, SPRY4, RETREG1, PRR11, NR2F2, HOPX, INSM1, HELLS, CSNK1E, KANK2, CBX5, LPCAT1, DEGS1, LRRC17, SALL2, COL4A3, BIRC5,
NREP, RRM1, MCF2L, CDC20, CXADR, NFIC, SV2A, KIF20A, ITSN1, CA9, CACNA2D2, STEAP3, CD302, PCSK1, CNPY3, MEN1, FGFR1, NEFM, ASCL1, TRMT5, EHD2, POLR2L, FAM107A, CFH, SLC47A1,
THBS4, ACOX2, PDZD2, GAMT, FBN2, DPYD, DCLK1, GNAS, HMGB2, DIXDC1, TADA2A, PCOLCE, ACSM5, ANOS1, SLC29A1, ADH1B, ITGBL1, PPP2R1B, ASF1B, DNASE1L3, AHNAK2, EML1, NEBL, HS3ST2, RET,
BCAT2, SFTPD, INSR, PER2, BPHL, H2AZ2, BRCA1, DDX3Y, ECHDC3, COL1A2, PTP4A3, ANKRD11, B3GNT1, MPZL2, KLF7, A2M, KRT1, UCP2, NQO2, STON1, AP2A2, DACH1, MATN2, PTPN13, ARHGEF12,
FGFR3, FRY, ATP8B1, ASGR2, CTDSPL, EPAS1, KCND3, SCGN, COL18A1, AKAP8, LOXL1, JAM3, ACAT2, GSTA4, SPON1, KLF9, CDH6, NETO2, MYBL2, ARHGDIB, NVL, ANP32E, TMEM176B, SFTPB, MYH10,
FADS1, AGTR1, RARRES2, GTSE1, SIRT3, TRIP13, FAM149A, FBP1, CAND2, AQP1, PBX3, SERPINF1, ARAP3, FZD4, BGN, CD93, PDGFD, TUBB4B, CTBP1, NFASC, HYOU1, ADH1C, GALNT6, KRT2, PTPRN2,
F2R, HNRNPD, ATP5F1D, PPP1R1A, FGL2, PIMREG, FGG, TIMP4, NBEA, AKR1B1, ZNF160, INA, ASPH, GAA, CRMP1, GPX3, MOXD1, ELN, HNRNPA2B1, COX7A1, FABP7, SCG5, NYNRIN, ZNF721, JUND

Gene set: CIC
capicua transcriptional repressor. The protein encoded by this gene is an ortholog of the Drosophila melanogaster capicua gene, and is a member of the high mobility group (HMG)-box superfamily of transcriptional repressors. This protein contains a conserved HMG domain that is involved in DNA binding and nuclear localization, and a conserved C-terminus. Studies suggest that the N-terminal region of this protein interacts with Atxn1 (GeneID:6310), to form a transcription repressor complex, and in vitro studies suggest that polyglutamine-expansion of ATXN1 may alter the repressor activity of this complex. Mutations in this gene have been associated with olidogdendrogliomas (PMID:21817013). In addition, translocation events resulting in gene fusions of this gene with both DUX4 (GeneID:100288687) and FOXO4 (GeneID:4303) have been associated with round cell sarcomas. There are multiple pseudogenes of this gene found on chromosomes 1, 4, 6, 7, 16, 20, and the Y chromosome. Alternative splicing results in multiple transcript variants encoding different isoforms. [provided by RefSeq, Feb 2015] (NCBI Entrez Gene Database, 23152)
Link: https://ncbi.nlm.nih.gov/gene/23152
